Set: CPC013 NPC 24H-s1005-10.0
Species: Homo sapiens
Database: Enrichr library LINCS L1000 Chem Pert
Set type: genes differentially expressed after treatment with a drug or compound
Resource: https://clue.io/

Up-regulated or higher (143):
- AAGAB (alpha and gamma adaptin binding protein)
- ACAD8 (acyl-CoA dehydrogenase family member 8)
- ACD (ACD shelterin complex subunit and telomerase recruitment factor)
- ADAT1 (adenosine deaminase tRNA specific 1)
- ADH5 (alcohol dehydrogenase 5 (class III), chi polypeptide)
- AFF1 (ALF transcription elongation factor 1)
- AGPAT5 (1-acylglycerol-3-phosphate O-acyltransferase 5)
- AKAP13 (A-kinase anchoring protein 13)
- ANKRD12 (ankyrin repeat domain 12)
- ANXA7 (annexin A7)
- APMAP (adipocyte plasma membrane associated protein)
- APOOL (apolipoprotein O like)
- ARFGAP1 (ARF GTPase activating protein 1)
- ARHGAP12 (Rho GTPase activating protein 12)
- ARID3B (AT-rich interaction domain 3B)
- ARSD (arylsulfatase D)
- ASB4 (ankyrin repeat and SOCS box containing 4)
- ASCL3 (achaete-scute family bHLH transcription factor 3)
- BEX4 (brain expressed X-linked 4)
- C2CD2 (C2 calcium dependent domain containing 2)
- CALU (calumenin)
- CARD8 (caspase recruitment domain family member 8)
- CASKIN2 (CASK interacting protein 2)
- CDH3 (cadherin 3)
- CEBPZ (CCAAT enhancer binding protein zeta)
- CEP104 (centrosomal protein 104)
- CEP57 (centrosomal protein 57)
- CFLAR (CASP8 and FADD like apoptosis regulator)
- CLEC10A (C-type lectin domain containing 10A)
- CLN3 (CLN3 lysosomal/endosomal transmembrane protein, battenin)
- CMAS (cytidine monophosphate N-acetylneuraminic acid synthetase)
- CNPPD1 (cyclin Pas1/PHO80 domain containing 1)
- COPS7B (COP9 signalosome subunit 7B)
- CTNNAL1 (catenin alpha like 1)
- CTRB2 (chymotrypsinogen B2)
- CTSE (cathepsin E)
- CYP2E1 (cytochrome P450 family 2 subfamily E member 1)
- DCAF6 (DDB1 and CUL4 associated factor 6)
- DNMT1 (DNA methyltransferase 1)
- EP300 (EP300 lysine acetyltransferase)
- FAM234B (family with sequence similarity 234 member B)
- FBLN2 (fibulin 2)
- FBXO7 (F-box protein 7)
- FERMT2 (FERM domain containing kindlin 2)
- GFI1 (growth factor independent 1 transcriptional repressor)
- GMNN (geminin DNA replication inhibitor)
- GNL3L (G protein nucleolar 3 like)
- GSAP (gamma-secretase activating protein)
- GUF1 (GTP binding elongation factor GUF1)
- HACL2 (2-hydroxyacyl-CoA lyase 2)
- HMGA2 (high mobility group AT-hook 2)
- HUNK (hormonally up-regulated Neu-associated kinase)
- HUS1 (HUS1 checkpoint clamp component)
- IFNW1 (interferon omega 1)
- IFT122 (intraflagellar transport 122)
- IKZF4 (IKAROS family zinc finger 4)
- IL12A (interleukin 12A)
- IL13RA1 (interleukin 13 receptor subunit alpha 1)
- IL16 (interleukin 16)
- INF2 (inverted formin 2)
- ING1 (inhibitor of growth family member 1)
- INTS9 (integrator complex subunit 9)
- IPPK (inositol-pentakisphosphate 2-kinase)
- ITGBL1 (integrin subunit beta like 1)
- ITSN1 (intersectin 1)
- JMJD7 (jumonji domain containing 7)
- KBTBD11 (kelch repeat and BTB domain containing 11)
- KCND3 (potassium voltage-gated channel subfamily D member 3)
- KLHL27 (kelch like family member 27)
- KLHL35 (kelch like family member 35)
- KLHL9 (kelch like family member 9)
- LIPA (lipase A, lysosomal acid type)
- LOC100170939
- LOC100507009
- MBNL1 (muscleblind like splicing regulator 1)
- MCOLN1 (mucolipin TRP cation channel 1)
- MEAK7 (MTOR associated protein MEAK7)
- MEIS3P1 (Meis homeobox 3 pseudogene 1)
- METTL4 (methyltransferase 4, N6-adenosine)
- MIS18A (MIS18 kinetochore protein A)
- MLNR (motilin receptor)
- MSX1 (msh homeobox 1)
- MTA1 (metastasis associated 1)
- MTMR7 (myotubularin related protein 7)
- MVB12B (multivesicular body subunit 12B)
- NBR1 (NBR1 autophagy cargo receptor)
- NCR3 (natural cytotoxicity triggering receptor 3)
- NEU2 (neuraminidase 2)
- NOC2L (NOC2 like nucleolar associated transcriptional repressor)
- NOP14-AS1 (NOP14 antisense RNA 1)
- NPAS1 (neuronal PAS domain protein 1)
- NPDC1 (neural proliferation, differentiation and control 1)
- NPEPL1 (aminopeptidase like 1)
- NR0B2 (nuclear receptor subfamily 0 group B member 2)
- NR3C1 (nuclear receptor subfamily 3 group C member 1)
- NRTN (neurturin)
- NRXN2 (neurexin 2)
- NRXN3 (neurexin 3)
- NSUN5 (NOP2/Sun RNA methyltransferase 5)
- NUBP2 (NUBP iron-sulfur cluster assembly factor 2, cytosolic)
- NUDT9 (nudix hydrolase 9)
- OCEL1 (occludin/ELL domain containing 1)
- OTOF (otoferlin)
- P2RX5 (purinergic receptor P2X 5)
- PCLAF (PCNA clamp associated factor)
- PIGF (phosphatidylinositol glycan anchor biosynthesis class F)
- PIP (prolactin induced protein)
- PIP4K2A (phosphatidylinositol-5-phosphate 4-kinase type 2 alpha)
- PLA2G2E (phospholipase A2 group IIE)
- PPFIBP1 (PPFIB scaffold protein 1)
- PPP1R14B (protein phosphatase 1 regulatory inhibitor subunit 14B)
- PRKX (protein kinase cAMP-dependent X-linked catalytic subunit)
- PRR14 (proline rich 14)
- PTPN21 (protein tyrosine phosphatase non-receptor type 21)
- RB1 (RB transcriptional corepressor 1)
- RBKS (ribokinase)
- REEP4 (receptor accessory protein 4)
- RPA1 (replication protein A1)
- RPAP1 (RNA polymerase II associated protein 1)
- RREB1 (ras responsive element binding protein 1)
- SFRP1 (secreted frizzled related protein 1)
- SYNRG (synergin gamma)
- TAF4 (TATA-box binding protein associated factor 4)
- TBC1D1 (TBC1 domain family member 1)
- TBC1D13 (TBC1 domain family member 13)
- TBX10 (T-box transcription factor 10)
- TBXA2R (thromboxane A2 receptor)
- TCF12 (transcription factor 12)
- TCP10L (t-complex 10 like)
- TGFBR2 (transforming growth factor beta receptor 2)
- TGM2 (transglutaminase 2)
- TJAP1 (tight junction associated protein 1)
- TM4SF1 (transmembrane 4 L six family member 1)
- TNFRSF11B (TNF receptor superfamily member 11b)
- TSKU (tsukushi, small leucine rich proteoglycan)
- VHL (von Hippel-Lindau tumor suppressor)
- XBP1 (X-box binding protein 1)
- XK (X-linked Kx blood group antigen, Kell and VPS13A binding protein)
- ZKSCAN5 (zinc finger with KRAB and SCAN domains 5)
- ZNF451 (zinc finger protein 451)
- ZWILCH (zwilch kinetochore protein)
- ZWINT (ZW10 interacting kinetochore protein)
- ZXDC (ZXD family zinc finger C)

Down-regulated or lower (91):
- CD7 (CD7 molecule)
- BCL7A (BAF chromatin remodeling complex subunit BCL7A)
- ETS2 (ETS proto-oncogene 2, transcription factor)
- CD59 (CD59 molecule (CD59 blood group))
- EGR1 (early growth response 1)
- BHLHE40 (basic helix-loop-helix family member e40)
- CLEC7A (C-type lectin domain containing 7A)
- COL16A1 (collagen type XVI alpha 1 chain)
- UTP25 (UTP25 small subunit processome component)
- UTP14A (UTP14A small subunit processome component)
- PMM2 (phosphomannomutase 2)
- CNNM1 (cyclin and CBS domain divalent metal cation transport mediator 1)
- ZNF783 (zinc finger protein 783)
- ZNF79 (zinc finger protein 79)
- NPR2 (natriuretic peptide receptor 2)
- APRT (adenine phosphoribosyltransferase)
- DEXI (Dexi homolog)
- AKT1 (AKT serine/threonine kinase 1)
- C1orf56 (chromosome 1 open reading frame 56)
- C6orf62 (chromosome 6 open reading frame 62)
- DYRK1B (dual specificity tyrosine phosphorylation regulated kinase 1B)
- TSPAN4 (tetraspanin 4)
- GNG11 (G protein subunit gamma 11)
- CNOT4 (CCR4-NOT transcription complex subunit 4)
- HCG4B (HLA complex group 4B)
- CIB2 (calcium and integrin binding family member 2)
- CADM4 (cell adhesion molecule 4)
- NALF2 (NALCN channel auxiliary factor 2)
- AMACR (alpha-methylacyl-CoA racemase)
- ENG (endoglin)
- ZSCAN12 (zinc finger and SCAN domain containing 12)
- PRKACA (protein kinase cAMP-activated catalytic subunit alpha)
- FAM163A (family with sequence similarity 163 member A)
- CBL (Cbl proto-oncogene)
- ZNF91 (zinc finger protein 91)
- HSD17B12 (hydroxysteroid 17-beta dehydrogenase 12)
- HBB (hemoglobin subunit beta)
- ZYX (zyxin)
- LINC00574 (long independently transcribed non-coding RNA 574)
- RUVBL1 (RuvB like AAA ATPase 1)
- ABCC3 (ATP binding cassette subfamily C member 3)
- NTRK2 (neurotrophic receptor tyrosine kinase 2)
- KIF14 (kinesin family member 14)
- HMGCS1 (3-hydroxy-3-methylglutaryl-CoA synthase 1)
- ARHGAP25 (Rho GTPase activating protein 25)
- ACSBG1 (acyl-CoA synthetase bubblegum family member 1)
- CHD7 (chromodomain helicase DNA binding protein 7)
- CASP2 (caspase 2)
- CEP83 (centrosomal protein 83)
- ARHGAP35 (Rho GTPase activating protein 35)
- RETREG2 (reticulophagy regulator family member 2)
- APBB2 (amyloid beta precursor protein binding family B member 2)
- KPLCE (KPRP N-terminal and LCE C-terminal like protein)
- CA4 (carbonic anhydrase 4)
- RSRP1 (arginine and serine rich protein 1)
- ADCY2 (adenylate cyclase 2)
- BCLAF1 (BCL2 associated transcription factor 1)
- CYP1A1 (cytochrome P450 family 1 subfamily A member 1)
- DNAL4 (dynein axonemal light chain 4)
- BMP1 (bone morphogenetic protein 1)
- CORO1A (coronin 1A)
- HDAC6 (histone deacetylase 6)
- EPX (eosinophil peroxidase)
- ALX3 (ALX homeobox 3)
- COL11A1 (collagen type XI alpha 1 chain)
- ZNHIT6 (zinc finger HIT-type containing 6)
- RPP38 (ribonuclease P/MRP subunit p38)
- DHRS2 (dehydrogenase/reductase 2)
- ADARB1 (adenosine deaminase RNA specific B1)
- CD27 (CD27 molecule)
- COLGALT2 (collagen beta(1-O)galactosyltransferase 2)
- ZNF821 (zinc finger protein 821)
- ABCF3 (ATP binding cassette subfamily F member 3)
- ZNF839 (zinc finger protein 839)
- HCG4 (HLA complex group 4)
- IGFBP6 (insulin like growth factor binding protein 6)
- ZNHIT2 (zinc finger HIT-type containing 2)
- ZNF862 (zinc finger protein 862)
- COL10A1 (collagen type X alpha 1 chain)
- FOXG1 (forkhead box G1)
- ESS2 (ess-2 spliceosome associated protein)
- FAM149B1 (family with sequence similarity 149 member B1)
- CDKN2D (cyclin dependent kinase inhibitor 2D)
- PSG6 (pregnancy specific beta-1-glycoprotein 6)
- EIF5A (eukaryotic translation initiation factor 5A)
- ADCY3 (adenylate cyclase 3)
- DNAJC9 (DnaJ heat shock protein family (Hsp40) member C9)
- BTC (betacellulin)
- CENPN (centromere protein N)
- CA14 (carbonic anhydrase 14)
- BLCAP (BLCAP apoptosis inducing factor)
